Set: GW3965 48 hrs GSE34987 mcf7:483
Species: Homo sapiens
Database: Enrichr library MCF7 Perturbations from GEO
Study: GSE34987
Set type: genes differentially expressed in MCF7 cells after a perturbation
Resource: http://www.ncbi.nlm.nih.gov/geo/

Up-regulated or higher (338):
ABCA1, ABCC3, ABCG1, ACP6, ADAM17, ADM, ADM2, ADPRM, AGR2, AKAP17A, AKNA, AKR1C3, AKR1C4, ANG, ANXA1, ARCN1, ARF4, ARFGAP3, ARHGEF2, ASNS, ATF2, ATF3, ATF6, ATP2B1-AS1, ATP2C2,
B9D1, BATF, BEST1, BET1, BEX2, BEX5, BHLHE40, BRSK1, BTG1, C12orf57, C17orf67, CALR, CALU, CAMTA2, CAP2, CBS, CBX4, CCDC174, CCL5, CCNA1, CD55, CDH15, CDK2AP2, CDKN2B, CDR2,
CEBPB, CEBPG, CHCHD10, CKAP4, CLCF1, CLDN1, CLDN7, CMTM8, COBLL1, COPG1, CPEB3, CPEB4, CREB3L2, CRELD2, CSRNP1, CSRNP2, CTNNAL1, CXCL8, CYP1A1, CYP4F11, DDIT3, DDIT4, DDX10, DEDD2, DERL2,
DNAJB11, DNAJB9, DNAJC25, DOCK2, DORIP1, DPAGT1, DPYSL2, DUSP1, ECH1, EDEM1, EDEM2, EGR1, EIF1, ELOVL4, EML2, EPAS1, EPB41L4A-AS1, ERLEC1, ERRFI1, ESRP1, ETS2, ETV5, FAM107B, FBXO16, FICD,
FKBP11, FKBP14, FLJ42627, FNBP4, FNDC3B, FOS, FOSB, FOXO4, FTH1, FTH1P3, GABARAPL1, GADD45A, GADD45G, GALR2, GARS1, GCLM, GDF15, GEM, GFPT1, GLRX, GMPPA, GNL3, GOLGA2, GOLGA5, GOLGB1,
GOLPH3L, GOLT1A, GOT1, GPAT3, GPT2, GTPBP2, H2BC15, H4C14, H4C15, H4C5, H4C8, HBEGF, HERC5, HID1, HK2, HMOX1, HRK, HSP90B1, HSPA1B, HSPA5, HSPA6, HSPA7, HSPBAP1, HYOU1, IBTK,
ICA1, ID3, IDH1, IER3, IFIT2, IFIT3, IFNB1, IFNL1, IFRD1, INHBE, IRF1, IRF2BP2, ISG20, ITPKA, JUN, KCNE4, KCNF1, KCNK12, KLF2, KLF6, KRT10, KRT17, KRT80, LAMP3, LARP6,
LCN2, LGALS1, LGALS3, LHFPL2, LMO4, LONP1, LURAP1L, MANF, MAP1LC3B, MAP2, MAPK6, MARS1, MEF2D, MID1IP1, MKNK2, MOCOS, MTHFD2, MXD1, MYDGF, NAGK, NCOA7, NDRG1, NFE2L1, NFIL3, NIBAN1,
NMRAL2P, NOS3, NQO2, NRBF2, NUCB2, NUPR1, OASL, OSER1, OSTCP2, PANX2, PAWR, PDIA4, PDIA5, PGM1, PGM3, PHGDH, PITPNM1, PLA2G4C, PLAC1, PLIN2, PLPP5, PPM1E, PPP1R15A, PREB, PRECSIT,
PRKAB2, PRNP, PRPH, PRSS16, PTGR1, PYGB, RAB24, RAB32, RAB3IL1, RAB5A, RAB9A, RABAC1, RASD1, RBCK1, RGCC, RNA18S5, RNA5S9, RND3, RNF144B, RNF145, RNFT1, RNU1-1, RNU1-3, RNU4-2, RNVU1-18,
RNVU1-7, RRAS, S100P, SARS1, SAT1, SDF2L1, SEC11C, SEC61A1, SEL1L3, SELENOM, SELENOS, SEPHS2, SERP1, SERPINA3, SERPINB8, SERPINE2, SERTAD1, SESN2, SH3BGR, SH3BP4, SHMT2, SIK1, SIPA1L2, SLC1A4, SLC2A10,
SLC30A7, SLC31A1, SLC33A1, SLC39A14, SLC3A2, SLC6A6, SLC7A11, SLC9D1, SNHG32, SNHG8, SNORD139, SPIRE1, SQSTM1, SRPRA, SRXN1, ST6GALNAC4, STK40, STX3, STX5, SYVN1, TANC2, TBL2, TFE3, TICAM2, TMED5,
TMED9, TMEM125, TMEM140, TMEM214, TMEM39A, TMEM41B, TMEM43, TNFRSF12A, TNFRSF21, TRAM1, TRIB1, TRIB3, TRIM27, TSPYL2, TULP3, TXNRD1, ULBP2, UPP1, USO1, USP36, VEGFA, VLDLR-AS1, WARS1, WDR25, WDR45,
WIPI1, WSB1, XPC, XPOT, YARS1, YPEL5, ZBTB21, ZFAND1, ZFAND2A, ZFP36, ZNF165, ZNF841, ZSCAN12P1

Down-regulated or lower (262):
ACACB ACKR3 ACTG2 ADCY1 ADISSP ALDH7A1 ALDOC ALG6 ANLN ANXA9 ARHGAP33 ARHGEF19 ASB13 ASF1B ASPM ATAD2 ATP23 ATP2B4 ATP6V0E2 ATRIP AURKB BARD1 BIRC5 BLM BRCA1
BRI3BP BUB1 CA12 CA2 CALM3 CARHSP1 CCDC34 CCNA2 CCNB2 CCND1 CCNF CD320 CDC25A CDC45 CDCA3 CDCA5 CDCA7 CDK1 CDK2 CDT1 CELSR2 CENPK CENPM CENPU CENPW
CEP55 CEP78 CFAP119 CHAF1B CHEK1 CKAP2L COL18A1 CRIP2 CXXC5 DCTPP1 DDIAS DDX46 DLGAP5 DNAJC9 DNMT1 DSCC1 DUT DYNC2I2 E2F2 E2F7 ELOVL2 ESR1 EXOSC2 FAM111A FAM234B
FANCG FANCI FBP1 FCMR FEN1 FHOD1 FIRRM FN3KRP GATA3 GEMIN4 GFRA1 GINS2 GINS3 GMNN GPER1 H4C3 HADH HAUS1 HELLS HES6 HIRIP3 HPDL HPRT1 ICMT IGFBP4
IGSF3 IL17RB IL20 IMPA2 INSYN1 IQCC IRX5 ISOC1 ISYNA1 ITPK1 KIF20A KIF20B KIF4A KIFC1 KNTC1 KRT19 L2HGDH LIG1 LIN7A LINC00052 LMNB1 LOC81691 LY6E MAP3K6 MAP4K2
MARCKSL1 MCM10 MCM2 MCM3 MCM4 MCM5 MCM6 MCM7 MELK MGP MICB MND1 MTARC1 MTHFD1 MYB NBEAL2 NCAM2 NCAPG NECAB1 NHERF1 NUDT1 NUP205 NUP85 NUSAP1 OIP5
OLFM1 PACSIN1 PAQR4 PBK PCLAF PCP4 PCYOX1 PDK3 PDSS1 PDZK1 PGAM1 PHLDB1 PIMREG PKMYT1 PLBD1 PLCXD1 PLK4 POC1A POLA2 POLE POLE2 POLQ POLR1G POLR2L POLR3K
PPT1 PRADC1 PRC1 PRIM1 PROM2 PRPS2 PRR11 PRR15L PRSS23 PYROXD2 RAB31 RAB40B RAD51AP1 RAD54L RAMP3 RANBP1 RAPGEFL1 RBBP7 RECQL4 REEP6 RET RFC2 RFC3 RFC4 RHOBTB3
RMI2 RNASEH2A RPA1 RPL29 RPRM RRM1 RRM2 SEMA4C SERTAD4 SGO1 SHISA2 SHPK SKA3 SKIDA1 SLC25A1 SLC25A10 SLC2A4RG SLC37A4 SMAD6 SNORD16 SNRNP25 SNRPD3 SOX18 SOX3 SPC24
SPC25 SPDEF SPDL1 SPIN4 STC1 SUB1 SUV39H1 TACC3 TEDC2 TFDP1 TGIF2 TIMELESS TIPIN TK1 TLN2 TM7SF2 TMEM109 TMEM14A TMEM64 TOP2A TPGS2 TRIP13 TTF2 TTK TYMS
TYMSOS UBE2N UBE2T UHRF1 UNG VASN VRK1 WRAP53 XRCC3 ZDHHC12 ZNF185 ZWINT
